Organism: Homo sapiens
Source: Harmonizome dataset Tahoe Therapeutics Tahoe 100M Perturbation Atlas
Set type: drug perturbation
Association: gene-drug perturbation associations by differential expression of gene following drug perturbation
Measurement: gene expression by RNA-seq

Increased expression (100):
RPS3, NKD1, PPFIBP1, MAML2, ITPR2, TOP2A, OXR1, RUNX1, EEF2, ENO1, PTPN14, SEMA3A, PDE4D, CEMIP2, ROBO1, PCLO, CD46, CTNNB1, GBE1, RPS12, MYH9, DSPP, SPRED2, MKI67, POLR2A,
MGAT5, NFAT5, ZNF292, CENPF, SMC4, PRAG1, AKAP9, AOPEP, RERE, CDK8, SPTBN1, PRELID2, CDK19, DCUN1D3, PROX1, PCM1, PCBP2, BRWD3, GARS1, LRBA, HMGB2, KMT2C, PGK1, UTRN, ABHD2,
ANK3, TXNIP, TGFBR2, EIF2S2, PEAK1, PHF3, WDFY2, DDIT4, RASSF6, RPL18, MAN1A1, DST, OGT, YEATS2, RNF43, CCDC82, EFNB2, ASAP2, SESN3, ARGLU1, ASPM, VGLL4, ERRFI1, WDR26, RPL13A,
WSB1, ZNF608, ATXN1, KIZ, USP9X, TCF7L2, RALGAPA2, KDM7A, FOXP1, MACC1, ANLN, YME1L1, LDHA, ITGB1, MACF1, RPS7, CEMIP, PLCB1, TNFRSF10B, PTEN, ARL6IP1, SVIL, MED13L, RACK1, WDPCP

Decreased expression (100):
PTMA, CCND1, RPL35A, GAPDH, ACTG1, AKAP12, TPT1, NAV2, ANO1, TMSB4X, SDK1, SLC5A3, AHNAK, KRT8, FRMD5, S100A10, RPS6, HSPH1, RPS23, GMDS, CDH13, MRPS6, HMGA1, CDK6, RBP1,
INTS6, CHCHD2, EMP1, TRMT11, DEK, MTHFD1L, SERBP1, IPO7, RPS19, RPS21, GNB1, PERP, HSPD1, SQSTM1, NOP56, UBAP2, CD44, ATP1B3, VOPP1, TBL1XR1, PTGES3, ASPH, RPL8, RPS24, FLNB,
RPS5, HSP90AA1, SLC38A2, ATP5F1B, RBMX, HSPA5, VIM, RPS8, CUX1, UBC, BACE2, RPL34, YWHAB, SDC4, ASTN2, IGFBP3, NAP1L4, COBL, GNL3, RPL38, GSPT1, NUFIP2, SF3B3, SKAP1, RSL1D1,
PABPC1, NPR2, CCT6A, TPM4, VDAC1, WDR43, VTI1A, PUS7, EIF5B, NOLC1, YBX1, HMGB1, GLG1, GRIN2B, NPAS2, YY1, DNAJC5, CBX3, CTNNA1, RPS15, UBE3C, RPL39, VCL, TFRC, TUBA1B

Gene set: Tetracycline (hydrochloride)_SW480
Tetracycline (hydrochloride) perturbation in SW480 cell line (Tahoe Therapeutics)
